Organism: Homo sapiens
Source: BioGRID ORCS
Library: Avana (CRISPRn, knockout, Cas9)
Format: Pool, negative selection
Genes scored: 17670
Analysis: CERES
Hit criterion: Score.2 (FDR) < 0.05
Study: Meyers RM (2017), PMID 29083409

Hits (2049):
PSMB3, RAN, POLR2L, SNRNP200, EEF2, TBC1D3C, CHAF1B, WEE1, CDC45, SNRPD1, PSMA3, RPS20, TXNL4A, YRDC, RUVBL1, SS18L2, RPL23, RPL27, SNRPB, POLR3H, BUB3, PSMA6, HAUS1, PSMA1, UBTF,
PDRG1, MMS22L, WDR43, PCNA, SMU1, NOP56, MAK16, CDK1, DNAJC17, ATP6V1B2, CCT3, DDB1, GINS2, SF3A1, AARS1, UTP15, RRM2, RNPC3, NARS1, RFC3, PHF5A, EIF2S1, ANKLE2, CDCA8, SOD1,
LONP1, DTL, DTYMK, VPS25, DONSON, DYNLRB1, MASTL, RPL12, CDC27, POLR2E, DBR1, LSM2, SARS1, CLNS1A, WDR18, PRPF19, DPAGT1, TCP1, RPL18, DHDDS, COPA, GTF2B, ATP6V1F, POLR3A, INTS11,
SNRPA1, TBC1D3H, AIRIM, SRSF2, FARSB, PLK1, EXOSC8, THAP1, MTREX, LUC7L3, OSGEP, ATP6V0C, CDC123, RRM1, COPB1, RPL11, RPA1, COPS5, ESPL1, PSMB5, SF3A2, MIS18A, RNGTT, UBE2N, LRR1,
YARS1, RPL19, LYRM4, RPL37, MED30, TOP2A, RPL3, POLD3, CDC7, KPNB1, RUVBL2, RPP21, BIRC5, ORC6, COPG1, RPS11, TRMT112, PSMD7, CDC20, HSPA9, PPWD1, UBL5, POLR2C, EIF3A, PSMD14,
GUK1, TUBB, POLR1C, MYC, NIP7, ALDOA, FAU, SNRPD2, SF1, CCNA2, CDK7, DDX49, HNRNPK, DHX37, TIMM10, NUP43, CIAO3, CCT4, KIF11, BRF2, TOMM22, NAA50, PRELID1, RCC1, PSMA2,
SNRPF, SNAPC5, PSMB4, ETF1, ANAPC11, NACA, RBM39, PRPF8, PMPCA, PWP2, RACK1, PAFAH1B1, RPLP2, WDR82, PSMD13, EIF3CL, PGD, CWC22, POLE2, POLR2J, CAPZB, NLE1, XRCC6, TPX2, POLR2I,
DDX55, DUT, CDC16, RBM22, SAE1, TRIAP1, MED11, EIF2B3, PFDN2, NCAPG, TKT, SMC2, ATP2A2, DHX8, NUF2, PSMA7, HAUS5, PUF60, NELFB, CPSF1, LTO1, NFS1, PRPF31, URB1, FNTB,
SYF2, SNRPE, GEMIN5, SF3B4, POLE, PSMD3, EIF3G, INTS3, DHX33, POLR2B, SF3B5, RPL4, POP5, PSMG4, PSMB2, POLR3K, CNOT3, ATP6V1A, NEDD1, WDR77, BUB1B, TUBGCP2, SRSF7, LSM7, MCM5,
SPC24, DDX56, COPB2, UTP4, POLR3B, NOL10, MAD2L2, RPS29, SOD2, EIF1AD, BYSL, WDR7, SRSF3, RPL24, RTCB, ZPR1, ERH, SNAPC2, ARMC7, ELP5, TRAIP, BUD31, TRAPPC3, RPS13, POLR2F,
WBP11, ZNHIT2, SNRNP25, HDAC3, MED17, EIF3I, FBL, RPL9, CHAF1A, XAB2, SYS1, RPL10A, MTBP, GPN1, UBE2M, BRIX1, DNAJC9, GPN2, BUD23, SF3B1, CIAO1, LSM8, RPS19, ELP6, ZMAT5,
TRNT1, NUP93, CEP43, NCBP2, UBR4, CENATAC, CDC5L, NOP2, RPS6, RSL24D1, PCBP2, RPL8, YARS2, SUPT6H, VCP, KARS1, MRPL18, WDR74, MED8, SUPT5H, TBCA, SNAPC1, MVK, RFC2, ARL2,
NEDD8, CHEK1, ROMO1, CARS1, SNRPC, ELOB, TSR1, GTPBP4, RPS9, PDCD2, DCTN6, CRCP, ADSL, POLR1A, AFG2B, TARS1, SLC39A7, DNM1L, TAF6, CHMP6, MARS2, NDUFS5, SPOUT1, PPP2CA, MRPL33,
U2AF1, GINS1, INTS9, ZBTB11, BCLAF1, CLP1, GGPS1, KANSL3, CKAP5, PPP2R1A, SFPQ, CEP192, IMP4, EIF5, ACTL6A, MCM2, NUDT21, RPP40, DCTN5, TMED7, PCF11, CCND1, CENPW, ELP3, RPS15A,
SASS6, YJU2, ZMAT2, CHMP2A, DDX54, PELP1, PSMB6, RPL5, RPS23, TIMELESS, PDCD11, CDC6, H3C15, NIFK, SNRPG, RACGAP1, RABGGTB, CDC23, MRPS6, PFDN6, SF3B3, AURKB, PSMA5, UPF1, SNAPC3,
METTL16, PAK1IP1, RPAIN, SDE2, FOXD4, NDC80, SBDS, RPL31, NOP16, LSM3, PRMT5, TAMM41, TNPO3, MED1, SF3A3, POLR2A, CPSF4, CHD4, POLR3F, EIF4A1, MCM7, BORA, RRP12, IPO9, RAD9A,
SUPV3L1, ECD, PSMA4, COPS8, MRPL21, ALG11, RRS1, PRPF38B, RPS8, EXOSC10, NMT1, NOC3L, DDX41, WDR75, RPL27A, ECT2, CSNK2B, NPLOC4, ISCU, TINF2, WDR12, ATP6V1G1, GMPS, RPS25, HEATR1,
ZNHIT3, SSRP1, RAE1, NOL6, CRNKL1, NSF, CLTC, LRPPRC, H2BC11, RPAP1, HYOU1, RPS16, KIF18A, NUP85, PIK3C3, DYNC1H1, TBCB, SNU13, POLR2D, NAE1, MRPL39, COPS6, RPL14, USP36, RPS18,
EFTUD2, AFG3L2, TUBG1, DYNC1I2, TRAPPC4, RPL7, NMD3, RPL26, ARCN1, NOP10, RPA2, IPO7, USP7, WDR1, MRPS23, HIRA, MRPL14, PKMYT1, TIMM44, IK, SNRNP27, XRN2, YJU2B, POLR1B, XPO1,
TUBGCP3, RMP64, PMF1, ACTR6, RPS27A, SNW1, DHPS, IARS1, HNRNPC, RPL35, KIF23, COPS3, HARS1, BAP1, INTS7, SCAP, CENPK, SEC13, ALG14, CENPN, RNMT, TAF7, MRPS24, SNRPD3, NDUFA11,
SAP30BP, EXOSC2, RPLP0, CYC1, CTCF, ESS2, PSMD1, POLD1, HSD17B12, ATP6V0B, TRAPPC1, CCT2, TTC27, GTF2A2, TIMM13, PRC1, UBA2, AHCY, RTTN, SRFBP1, U2AF2, QARS1, YKT6, TONSL, TOMM40,
CFAP298, PCBP1, MRPL53, HAUS6, TUT1, NXF1, RPL32, PCID2, RPL37A, UTP20, MRPL12, RRP7A, RPS28, PSMD4, MARS1, MED4, SON, SMN2, DAD1, TOP3A, VMA12, MTOR, HNRNPM, PMPCB, DHX15,
PRPF6, CHERP, PPP1R8, MED22, DDX11, RAD51D, RSL1D1, SACM1L, PAXBP1, GAPDH, PAM16, NDOR1, TAF8, SEH1L, POLR2H, AP2S1, PSMC3, MRPS5, VMA22, CCT8, VHL, RFT1, PPP6C, ACTR2, MRPL49,
RAD21, GSPT1, SBNO1, HSPD1, MIS18BP1, RPL18A, RABGGTA, RPN1, PRIM1, MRPL27, COPZ1, RPS24, PSMD11, WDR55, NOP58, RBM25, RBM48, SNRNP70, MRPL10, DDX42, TANGO6, CACTIN, CDIPT, PABPN1, UFD1,
RPS3, LETM1, WDR5, MICOS10, RPS17, NAT10, SRBD1, REXO2, TUBA1C, RBM19, MSTO1, EIF4A3, CHCHD4, CPSF2, LARS2, RPL7A, DDX10, PAF1, VARS1, NAA15, ZNF830, TARDBP, BRD4, TFRC, POLA2,
PRPF40A, GINS4, RPE, TAF5, IPO13, DDX47, EEF1G, ILF3, ALDH18A1, NDUFB4, USP5, NDUFB6, MMS19, RPS14, SENP6, RPS12, NOC4L, PSMC5, SCFD1, WDR3, PRMT1, MRPS11, MRPS21, PHB1, ACTR8,
TXN, MDN1, URI1, IPO11, RPUSD4, NUS1, COG3, EIF3D, MRPS7, ANAPC4, SRSF11, SEC61A1, DR1, COPS4, MRPL43, POLR2G, TRRAP, NOL9, EIF3M, FEN1, RBM8A, ANAPC2, FARS2, ILF2, EIF3B,
SMNDC1, TMA16, TTI2, TARS2, GTF2H4, PET117, PGS1, SETD1A, CDK9, GPS1, KRABD5, GEMIN6, HSPE1, MAT2A, ATP5F1D, DMAP1, SRP14, AURKA, ELL, TPI1, PPP1R10, METTL3, SF3B2, SART3, TEN1,
TTI1, NUTF2, YPEL5, ATP6V1E1, SYMPK, PLRG1, GRSF1, SPC25, PRPF38A, EXOSC4, MRPL4, COASY, EBNA1BP2, PSMG2, TRAPPC11, PPP4C, MRPL45, C19orf53, POLR1E, CDAN1, RBM28, ARIH1, STX5, ZNF207, XPO5,
INCENP, NDUFA6, CHMP5, WARS1, ISY1, TXNRD1, TPR, CTDP1, GRWD1, RAD51, INS, SRP54, TUBGCP5, DARS1, GLMN, ELP1, SDHB, BMS1, RPL17, MTPAP, ACO2, EPRS1, DDX23, EIF3E, COX7C,
RPF2, GNL2, SKP2, METTL14, PPIL1, RIOK1, MOCS3, FMC1-LUC7L2, KCMF1, EIF2B1, GINS3, NUCLEOLIN, MRPL57, NAA20, AP2M1, TRAPPC5, SMARCB1, UQCRH, MRPL32, NMNAT1, PES1, BOP1, ZNF574, TOPBP1, LSG1,
KAT8, COA7, DCLRE1B, EWSR1, HARS2, CTNNBL1, RPTOR, CIAO2B, UXS1, RPA3, HSPA5, WTAP, NOTCH2NLA, WDHD1, SMG6, ATP5F1B, RPS5, RPL36, NVL, PSMG3, PTCD3, TAF1C, CCT5, NDUFAF3, UTP18,
ATP1A1, OR4F4, EIF6, THOC7, PPP1R15B, MFAP1, SDHD, RBM14, MCM4, TBL3, MRPL34, ACTR1A, MRPS16, UBE2D3, NSA2, U2SURP, SHQ1, GPN3, MRPL16, MRPS31, UBE2I, POLR2K, USPL1, RFK, EXOSC3,
COQ4, MRPL13, PDAP1, TRAPPC8, UBA3, NRF1, SNRNP35, NOP14, INTS1, CRLS1, EIF5A, PTPMT1, FDPS, HNRNPH1, MRPL15, PSMC6, STX18, DDX27, SLC25A1, ABCF1, KRR1, SMG1, GBF1, IMP3, TICRR,
SRRM1, FCF1, FASTKD5, SDHA, ADRM1, PPAN, EXOSC6, EIF2B2, GNL3, COPE, MED6, DNAAF10, GRPEL1, ABCE1, TGS1, JAZF1, NDUFS2, RNF168, NCBP1, RBBP8, SMC3, RNPS1, MRPL20, MRPL38, PSMD6,
RCOR1, FBXO5, KTI12, RPL13, NCAPD3, SNUPN, GOSR2, THOC5, GARS1, CMTR1, GNB1L, DDX18, NCAPG2, EIF4G1, RANGAP1, HSCB, RAD17, MED19, PRELID3B, NUP133, CUL1, CPSF6, CSTF1, CENPA, MRPL28,
POLR1F, PSMG1, UTP3, PRPF4, EIF3H, NUP205, PPP1R11, SLC7A6OS, BANF1, DDX21, POLR1H, H2BC13, CCNH, TAF2, SLC25A3, RPLP1, NCAPH2, VARS2, PNPT1, TFIP11, CPSF3, LENG8, FARSA, SRSF10, GTF2E2,
KANSL2, SLU7, NUP88, SMG5, FDXR, SNIP1, GFM1, ICE2, MRPL54, PELO, CDC37, MRPS27, TAF10, SMARCE1, URM1, RPS27, PFDN1, SRSF6, KRI1, MNAT1, MED26, SNRNP40, INTS5, HINFP, BRCA1,
RPL23A, HSPA14, KMT2D, NOP9, DDX5, CIAPIN1, MED10, CSE1L, POLRMT, RBM17, ZNF492, RFC5, CNIH4, TICAM2, DNM2, TOMM20, MRPS35, DHFR, CDK4, SAP18, RPP30, MRPS22, MCM6, ALG2, RBBP4,
RARS2, GTF2E1, MED28, MRPL41, NPAT, WDR46, RMI1, GFER, EARS2, SNRPB2, TIPRL, LSM6, TUBGCP4, RPS3A, CDC40, PI4KA, RBBP5, DHX16, IFITM2, BRAT1, MRPL2, ANKRD49, RIOK2, IARS2, TFAM,
NAPA, CUL2, EIF1, DSN1, MTRF1L, MAU2, XRCC3, KIN, KRTAP5-7, CNOT1, TRA2B, CEBPZ, THOC1, SRP72, MRPS25, HMGCS1, NDUFB8, RRP1, PYM1, ERCC2, GMPPB, ZNF253, NUP62, TTK, CMPK1,
NKAPD1, NCAPH, AHCTF1, RPL38, LSM4, NCAPD2, ZNF407, PARS2, TFAP2C, TMEM258, ARMC5, FIP1L1, RPL36AL, INTS15, SEM1, CYCS, BARD1, MRPL35, NOB1, UQCRC2, SSU72, CDT1, UPF2, ST20-MTHFS, TSLIG3B,
CS, NUDC, MAGOH, SLC25A26, SUGP1, PYROXD1, EXOSC5, PTBP1, NDUFAF8, ICE1, CCDC86, NELFA, CSTF3, ESF1, DIS3, RCC1L, NSMCE1, PTPA, FAM86B1, FOXRED1, CHCHD1, H2AX, PPIE, DUSP4, NDUFA10,
UMPS, CFL1, ACTB, BUD13, COX6C, PAICS, EIF4E, SDHC, RBMXL1, NOL12, SARS2, PDHB, PSMD2, MPHOSPH10, ZMYND8, TSEN54, STRAP, REV3L, MRPS12, ATL2, ZNHIT6, GGTLC2, INTS4, CTR9, FNTA,
SUMO2, CINP, NDUFA2, RPN2, AQR, PPA1, SNF8, TUBGCP6, RPL6, TBCC, NDUFS1, PWP1, DDX51, NSMCE3, AFG2A, TEDC1, MRPL55, RCL1, COPS2, SMC4, SARNP, RPP14, LINC02875, HAUS3, TEX10,
THG1L, ANAPC1, ANKRD20A2P, PRPF3, CWF19L2, RUMY2, MRTO4, CHORDC1, MVD, MDM2, MRPL23, BRCA2, COQ2, PABPC1, PPM1G, VPS28, INTS6, AK6, PPARGC1B, RFFL, ATP5ME, UBE2H, LCE1C, SPDL1, NRDE2,
SUPT16H, CTU2, MRPS18B, INTS14, AATF, PFAS, ALG1, VMP1, SSBP1, GJA3, GEMIN4, HNRNPU, NUDCD3, TTC1, MIPEP, CEP135, NXT1, SART1, HEMK2, METTL17, NRBP1, PALB2, ATR, TUBE1, TSG101,
EP400, VIRMA, UTP23, MCM3AP, SFSWAP, RPAP2, AARS2, HYPK, RTRAF, MED9, PSMC1, PHB2, XRCC2, NUP98, LARS1, PKM, IFITM3, DOHH, TEFM, DHODH, EXOSC7, UBAP1, NDUFB5, RBAK-RBAKDN, RBBP6,
LRRC37A3, CCNB1, PPIL4, AGAP6, KDSR, UQCRFS1, H2BC14, NDUFAF7, METAP1, GRHL2, THAP11, ZNG1B, WDR73, NUP214, TBCD, RPS15, NOLC1, OLFML3, EIF4G2, WNK1, HNRNPL, UROD, NDUFB10, PLK4, HAPSTR1,
PREB, BCS1L, NDUFAB1, PHF12, CEP131, INTS10, NOL8, SKIC8, PSMB7, RRN3, SIN3A, MRGBP, NSUN4, MRPL9, SRCAP, CDC42, BANP, CDC73, SEPHS2, ZW10, ELP2, YY1, DHX9, PPAT, AASDHPPT,
NUBP2, SPRTN, AQP7, STRIP1, MED18, NDC1, KDM8, TTC4, GEMIN7, IMPDH2, MRPL19, MRPL40, COX15, RAD51C, MRPL17, TSHB, BRIP1, DNAJC8, GTPBP10, ATRIP, TFB1M, RRP9, TRIP13, ZC3H8, MRPL3,
KLC2, GTF3C6, DPH3, METAP2, NR2C2AP, GTF2A1, MRPS10, YEATS2, TNNT2, LTV1, TACC3, ZNF559, DCTN3, PSMC4, BIRC6, UTP25, MRPS26, PSMB1, VPS41, DDX6, MTG2, ANAPC5, MCM3, ANAPC13, EIF3F,
RPF1, PPP1R2, ATF4, ZBTB35, MRPS14, XRCC5, ISCA2, NDUFB3, TFB2M, ATP5F1E, BUB1, FNBP4, MED29, RPS7, RGPD6, ZNF676, PPIL2, TP53RK, HUS1, CENPH, CARS2, KRTAP4-2, CHTOP, RTF2, SRRM2,
MED7, EIF2B5, HAUS8, NDUFB7, SPCS2, UBE2L3, NUMA1, NHP2, HAUS4, MRPS18C, EEF1A1, C9orf78, NCKAP1, SERBP1, UQCRQ, KATNB1, STIL, DAZAP1, POP4, GSTT2B, MRM3, PSME1, OIP5, DDOST, PLA2G10,
CCT6A, TMSB10, MRPL47, NDUFS3, GLRX5, CYB5R4, PFN1, NDUFA8, COQ7, UQCRC1, TMEM127, H2BC6, SRP9, AKIRIN2, ATP5MF, ANAPC15, MED25, KDM2A, MRE11, CNOT9, LIAS, API5, NOL7, COX17, TBC1D3B,
GTF2H1, MPV17L2, ATP6V1H, SAFB, SNRNP48, MED21, CWC25, TAF1D, RRP15, MSL1, CSNK1A1, RNF8, PPP6R3, BTAF1, LCMT1, NDUFS8, ZNF816-ZNF321P, C1QBP, MRM2, DDX20, RNF14, FDX1, COX5B, GATAD2A, GTF2F2,
RPL15, PFDN4, DENR, NDUFB2, SF3B6, H3C13, INTS13, CDCA5, CCNC, PPP1R7, ZNG1C, POP1, NAA25, NDUFB9, ZNF511, ALG1L1P, H2BC4, MIS12, POLR3C, JMJD6, MRPL1, FECH, POTEG, ASF1B, DNAJC11,
SLC35G6, CHMP1A, KNTC1, ELAC2, ARGLU1, WDR83OS, MEN1, OR1E2, RPAP3, UBA5, GCN1, MCMBP, RAB10, HMGN2, TLN1, TSFM, CENPP, SEC61G, SKA3, RNASEH2A, TBP, MDM4, ZNF468, DDX59, RBX1,
QRSL1, UFM1, PNO1, PTMA, ZNF763, PNKP, COA6, TERF1, NDUFA5, ANLN, SCO1, DNAJA3, MLST8, MRPL24, ABHD11, MRPL36, MRPL50, SPATA31A6, SRP68, TIMM29, UQCR10, CCP110, HJURP, GATA3, ZNF217,
CABIN1, MRPS18A, PDCD6, H2BC15, PPY, DNTTIP2, TMX2, INTS12, SLC2A1, TIPIN, ASNS, MTRNR2L8, EEF1B2, RPL34, MAD2L1, WDR70, TCERG1, GRB2, GSDMA, CLSPN, C3orf38, CFAP20, CNN2, YBX1, ZCRB1,
OSTC, UTP11, CAP1, HSF1, MFN2, ALYREF, TMED2, MEPCE, SLC16A1, PTPN23, HEATR3, DHX36, CRIPTO, ORC1, EXOSC1, CHMP7, PC, RPL41, NOP53, MRPS34, SURF6, PDE4DIP, ATP6V1C1, NFYC, PEF1,
BRD2, MED24, GALP, TFDP1, TWNK, EXOSC9, E4F1, SPCS3, STIMATE-MUSTN1, ATP6V1D, PTCD1, LRRC37B, AMD1, MAD2L1BP, MRPS9, DRAP1, MZT1, KANSL1, BORCS8, EIF4B, COX11, NCOA4, PPM1E, H2AZ1, PNN,
729574, TTF2, TIMM23, MED23, CCS, ORC3, ATP5PO, FRG2, ATP5PB, COG2, RPUSD3, OGDH, EAF1, RAC1, PPP1CA, RPL17-C18orf32, KRT10, PTPRG, PSMC2, FAM25G, ADNP, ESR1, GPI, CLASRP, ATP5F1C,
NHLRC2, THAP12, DNAJA1, FXN, RPS2, NUP160, PPME1, NPIPA1, DDX28, AAAS, MRPL46, NSRP1, PHAX, CEP85, TMT1A, PPP1R12A, CHTF8, NPM1, CHTF18, ZBTB7A, DIMT1, MTG1, NOPCHAP1, DLAT, ACLY,
ACACA, CCDC59, SIGLEC14, WDR48, DDX24, CDCA3, EMC3, UBC, ORC4, MICOS13, UBR5, NDUFC2, SRSF1, NARS2, H2BC21, CDC42SE1, ZWINT, SRRT, DPH1, GTF3C1, GTF2H2C, GLRX3, ZNF335, EXOC7, HAMP,
POLE3, FIS1, DDX52, ANKRD11, NBPF3, TAF1A, XRCC1, WDR83, LARP4, GABPA, TSPYL5, AAMP, KIF14, WDR26, PSMD8, MRPL51, THOC3, MALSU1, FOXA1, NDUFAF1, SPDYE2, NUP35, USF2, SNAPC4, NBAS,
NELFCD, ATP5MG, USP39, SGF29, DAP3, NUP153, ZNF687, CEP152, EIF2B4, NUDT4, EXOC2, EXOC5, STAT5A, EXOC4, SREK1, NDUFAF4, PPP2R3C, ISG20L2, HGS, SCD, STK11, SRPRA, POP7, POC1A, DARS2,
TYMS, ENO1, NOA1, NAF1, CEP97, OVOL2, CFD, ITGB7, POLD2, PMM2, LTB4R2, UNC50, VPS13D, MRPL22, RBM15, OR1D2, DBF4, LINC03124, OR7A10, HNRNPF, SMG7, TMED8, EEFSEC, BTBD9, MRPL37,
TSEN2, ASPM, HECTD1, TRIT1, SLC30A9, H2AC20, LIPT1, OR5K2, PPCDC, NDUFS7, SETD2, TELO2, DENND2C, MYBBP1A, MRPS28, RFC4, ZNF317, YEATS4, POLR3E, MAEA, SLC25A19, LIG3, RPRD1B, MBTPS1, RBM4,
COP1, COG1, MTRNR2L3, PPIH, COX10, CAD, CUL3, RSRC2, RPIA, NUP155, TM7SF2, GOLGA8K, RNF40, RABIF, TIMM9, FPGS, CSH2, KHSRP, GET3, BRF1, DDX39B, CASS4, NOM1, BRD8, PPAN-P2RY11,
SSBP3, CRAMP1, RPL28, SLC35B1, NDUFA9, CPOX, COX19, COIL, DCTN4, NUCB1, SETDB1, ADAT2, FANCF, NUBP1, TAF1B, OR11H1, PGPEP1, DET1, RARS1, ERAL1, SUGT1, PET100, SHLD1, ZNF284, AP2A1,
RPSA, ARGFX, ALG12, MYBL2, RBM42, TADA2A, SEC63, NOL11, NOS1AP, PYURF, LAMTOR2, TUBD1, LDB1, EIF3L, TPT1, CBX1, FRG2C, PRORP, SET, SCNM1, DDX46, MDC1, CHKA, PPA2, NPEPPS,
CENPO, HAPLN2, NASP, TSEN34, MRPL44, ACHE, EMC7, GATC, PSMD12, TBC1D29P, MRPS30, MCL1, GAR1, TUFM, ARPC3, PRDM10, PCNT, DDX1, CCDC174, KAT5, DAZAP2, NUP54, GTF3A, PRR5-ARHGAP8, SMARCA5,
KATNA1, ZCCHC9, SRP19, COA3, MPC2, TIMCC, MYO1H, FAF2, SLC4A5, PGM3, CDK2, CENPT, PGAM1, RPS21, INTS8, ARPC4, SEC61B, PARD6B, ZNF133, C1D, COXFA4, EPOP, RAD54L, TMEM242, ATP5PF,
DPF2, HAX1, POLR3D, TUBA1B, COX5A, NDUFC1, LIG1, POGZ, ATIC, SPTLC1, PPP4R1, VPS51, HMGCR, H2BC17, VPS37C, IFNLR1, TXNL4B, PRODH, OPA1, LOC7795, MIMS1, ECT2L, TRMT5, VPS16, TRPM7,
SEC16A, CSNK1D, PMVK, RBM38, MED15, HMGB1, EIF2S2, PPP4R2, ZC3H18, UBFD1, JHY, QRICH1, OXSM, SUDS3, OR4C6, DDN, TERF2, NUP107, LMAN2, PRKRIP1, LSM5, SRRD, RMND1, WDR62, DCTN2,
FDX2, WAC, IER3, MDH2, CCDC78, PIK3CA, CACNB3, CAND1, RRAGD, PRICKLE2, METTL1, ANAPC10, ATP9A, SLC1A5, HCRTR1, ALAS1, FAAP100, SRF, OSBP, TPRKB, TUBB8, ELOF1, GTF2F1, HOMER3, ZNF100,
UQCRB, TIMMDC1, CCDC106, GLE1, HIPK1, PDE12, WDR24, ENSA, CBLL1, CTDNEP1, DNM1, ZC3HC1, GNPNAT1, NOC2L, ZBTB17, NUFIP1, OR7A17, NRBF2, ELOA3BP, BICDL2, ACIN1, THOC6, RPS19BP1, SDC1, ACTG1,
ARFRP1, PPIA, RNF4, RNASEH2C, NDUFAF5, LRWD1, MIDN, SDAD1, USP8, SUPT4H1, COX18, RPP38, TTC14, VEZT, ACTR10, CENPC, CPAP, NFATC2IP, TRMT10C, UPF3A, MED20, TGIF2-RAB5IF, NAA35, EXOC1, SP1,
USP19, OR10C1, GAB2, GMNN, MAPRE1, TAF13, SKP1, CD5, FEM1A, TADA3, WBP1L, VPS33A, NCOA3, CPAMD8, HJV, SDHAF2, ZNF24, NAPG, PROCA1, EPN3, CLUH, TEDC2, KRTAP10-9, TBCE, EEF2KMT,
NAMPT, H2BC18, GPHRA, LYRM2, SCO2, CYP24A1, TRIM49C, TOE1, FMO1, DDA1, ZNF629, TUBA1A, MTFMT, KNL1, UBA52, CENPX, OR4K1, SEC62, CENPE, KLF7, SLC25A22, APPBP2, PEX26, DYNLT4, RPL7L1,
KIF18B, NPIPB5, VAPB, ARHGEF7, MRPL30, CEP295, AGAP5, RINT1, COX16, METTL2B, CYP2A13, TRNP1, NDUFAF6, SPDYE1, TVP23C, STX4, POU5F1B, CAMLG, USP35, FOXD4L6, DTD2, ASH2L, PRRC2A, EXO1

Screen: Cell-essential genes in KPL-1
To identify gene hits at an FDR < 0.05, ORCS estimated FDRs for the CERES Avana dataset using customized gold-standard positive and negative sets of genes. The custom positive set included genes essential in at least 90% of cell lines in both the CERES Avana dataset (PMID:29083409) and the 10 lines included in Bertomeu et al. (PMID:29038160). The custom negative set included genes essential in zero cell lines from one of the two datasets and in <=10% of the other dataset.
Cells: KPL-1 (Breast Cancer Cell Line)
Setup: Timecourse, 21 Days
Phenotype: cell proliferation
